Gene set: Bromfenac-5 mg/kg in CMC-Rat-Kidney-5d
Species: Rattus norvegicus
Database: Enrichr library DrugMatrix
Set type: genes differentially expressed in rat or human cells and tissues after a compound
Resource: https://ntp.niehs.nih.gov/drugmatrix/

Up-regulated or higher (289):
Abcb10 Abcc1 Abcc4 Abi1 Acp2 Acsl1 Acsm2 Adap2 Add3 Adipor2 Adora3 Agtrap Agxt2 Ahdc1 Ak3 Akap4 Alb Alcam Anp32a Apoc1 Arhgef12 Atp2b1 Atp6v1a Atp6v1c1 Baat
Bach1 Banf1 Bcr Bend5 Bmpr2 Brd2 Bsg Btf3 Camk2g Camk2n1 Capn15 Casr Cavin1 Cblb Cbx6 Ccdc86 Ccng1 Ccnt2 Cd47 Cdc42 Cdc50a Cdip1 Cdk19 Cdkn1c Chst10
Cideb Cisd1 Cisd2 Clcn1 Cldnd1 Clic2 Clp1 Cnot7 Cnot8 Copz1 Cpd Cpne3 Crb3 Creg1 Csad Csde1 Cstb Ctsl Cul3 Cul5 Cxxc5 Cyp26b1 Cyp4a8 Dao Dapk1
Ddx24 Ddx6 Desi2 Dgkg Dkc1 Dnajc3 Dusp2 Dyrk2 Ednrb Eif3a Emc3 Enpep Enpp1 Ephx2 Eps8 Espn F5 Faap24 Fbxo9 Fos Foxa3 Fth1 Fyttd1 Galm Galnt2
Gapvd1 Gatm Gclc Gda Glod5 Glul Gpatch8 Gpr21 Grhpr Gsta3 Hadh Hao2 Hddc2 Hip1 Hipk2 Hmga2 Hp Hrg Hspa5 Iah1 Id4 Igfbp3 Igfbp5 Il6st Inhbe
Ints13 Irf2bpl Jmjd1c Kdm5b Klf4 Klf6 Klf7 Klf9 Kmo Kmt2e Kmt5a Lamp2 Lman1 LOC682217 Loxl2 Lrig3 Lrp6 Lrpap1 Lyplal1 Macrod1 Maf Magt1 Map3k12 Med1 Med19
Mef2a Mgat3 Mgst1 Mmp2 Mpp1 Mrpl16 Mrpl18 Mrpl43 Mrpl45 Mrps5 Msl2 Mtarc2 Mtdh Mtmr9 Mxd4 Myo9b Nf1 Nfib Nit1 Nlgn2 Nptxr Nr2f2 Nsmaf Nt5e Nup214
Oxr1 P4ha1 Paics Palm2akap2 Pals1 Papola Papolb Park7 Pcmtd2 Pdlim5 Pdp2 Pdpk1 Pecr Pgap2 Plaa Plagl1 Plekhb2 Plpp3 Popdc2 Ppargc1a Ppp3ca Ppp4r3a Prelid1 Prlr Prodh2
Psma4 Psmd4 Pts Pum1 Pxmp4 Qki Rab8b Rabl6 Rai14 Rasa1 Rassf5 Rbbp7 Rbm25l1 Rbms3 Rbsn Rcor1 Rfc5 Rhoa Rnf166 Rnls Rpp14 Rpp25l Rps17 Rps20 Rps3a
Rpsa Sars1 Sat2 Sc5d Scn4a Secisbp2l Sert1 Sertad2 Slc17a5 Slc22a12 Slc25a30 Slc25a52 Slc29a3 Slc4a4 Slc7a9 Slco1a8 Smndc1 Srrm2 Stat3 Stt3b Sult1c2a Dst Tacr1 Tceal9 Tcf4
Tdrd3 Tgm2 Thnsl2 Tmed9 Tmem205 Tmem263 Tnpo3 Tob2 Top1 Tor1aip1 Tpp1 Trappc5 Trib1 Trio Trrap Tsc22d2 Tsc22d4 Tsn Ttc9c Tubb4b Txnip Uap1l1 Ube2b Ube2g1 Usp2
Uty Vapb Vps51 Wbp1l Wdfy1 Wdr37 Wipf1 Ybx1 Yme1l1 Zbtb7a Zdhhc20 Zeb1 Zfp36l1 Zfp462

Down-regulated or lower (311):
Aadat, Abca2, Abhd14a, Abhd14b, Acadm, Acox1, Acp5, Acy1, Adss2, Agpat1, Agrn, Ahcy, Akr1a1, Akr1b1, Akt1, Ankmy2, Ankrd13c, Anp32e, Anxa5, Ap2m1, Arf5, Aspg, Atp1b1, Atp5f1d, Atp5mc1,
Atp5mc2, Atp5mc3, Atp5pb, Atp5po, Atp6ap2, Bkgd, Bri3, Btbd2, Btg2, C13h1orf115, C1qbp, Calm2, Calm3, Cbs, Cd63, Cd74, Cdipt, Cela1, Cib1, Clcnka, Clk4, Cltc, Cltrn, Cmpk1, Cmtr1,
Coa5, Col4a1, Copa, Cox5a, Cox7b, Cr1l, Crtap, Cryab, Crym, Csrp1, Ctbp1, Ctsh, Cux1-ps1, Cx3cl1, Cxcl12, Cyb561, Cyb5a, Cycs, Cyp2e1, Dab2ip, Dcxr, Defb1, Dio1, Dnpep, Dpp4,
Dusp3, Dusp7, Dynll1, Eef2, Egf, Eif2s1, Eif4a1, Eif4g2, Epcam, Esd, Etnk1, Ezr, Fbp1, Fh, Flna, Fmc1, Furin, Fxyd2, G6pc1, Gabarap, Gc, Gclm, Ggh, Glyr1, Gnb1,
Gpx3, Grem1, Gstp1, Gstt3, Guk1, H1f0, Haao, Hcfc1r1, Hexa, Hipk1, Hk1, Hmgn3, Hnmt, Hnrnpm, Hsd11b2, Hspe1, Ibsp, Immt, Inmt, Ints14, Ip6k1, Isyna1, Itpa, Ivns1abp, Kank1,
Kcna2, Kdelr1, Kgd4, Kiaa1191, Kifc1, Klk1b3, Pnp, Krt7, Lamp1, Lamtor1, Larp4b, Ldha, Ldhal1, Ldhb, Lgals3bp, LOC103690178, LOC685548, Lrp2, Lrpprc, Ltap1, Ltbp4, Macroh2a1, Map4k3, Mccc1, Mdh2,
Mesd, Mfn2, Micos10, Mif, Minpp1, Mpc1, Mrfap1, Mrpl28, Mrps23, Mrps33, Mrps35, Mrps7, Msrb1, Mtmr6, Myh9, Nat8f3, Ndfip1, Ndufa10l1, Ndufa5, Ndufaf8, Ndufb10, Ndufb5, Ndufb8, Ndufs7, Ndufv2,
Nedd4l, Nek7, Nfe2l2, Nherf1, Nme2, Nnt, Nr0b2, Nudt4, Odc1, Osbp, Ostf1, Oxa1l, Pabir1, Pah, Pan3, Pbld1, Pccb, Pgam1, Pgk1, Phpt1, Pitpnb, Pklr, Plau, Plbd2, Plcg1,
Plpbp, Pnpla2, Polr2f, Ppfibp1, Ppp1cb, Ppp1r1a, Ppp1r1b, Prdx1, Prdx2, Prpf6, Psmc4, Psmc5, Psme1, Ptgr2, Pttg1ip, Pyroxd2, Rab11a, Rab11fip5, Rab17, Rab29, Rack1, Rap1gap, Rbm39, Rbp1, Rere,
RGD1561181, RGD1564906, Rida, Rmnd5a, Rnasek, Rnf19a, Rnpep, Rnps1, Rpl10, Rpl29, Rpl39, Rpl6, Rps11, Rps15, Rps6, Rtl8a, S100a1, S100a4, Samm50, Scamp2, Sdcbp, Sdhb, Sec11a, Sec31a, Selenof,
Selenop, Septin4, Serp1, Serping1, Sgta, Shank3, Skap2, Slc19a1, Slc22a18, Slc22a2, Slc25a10, Slc25a3, Slc37a4, Slc38a2, Slc3a1, Slc6a18, Slc6a8, Smad5, Smim7, Smpd1, Snn, Snx3, Sod1, Sostdc1, Sparc,
Spp1, Sptbn1, Srsf5, St3gal6, Stard7, Stmn1, Sumo3, Taldo1, Tcp1, Tff3, Thap4, Tln1, Tmem134, Tmem14c, Tmem50a, Tmlhe, Tns1, Tpt1, Trak1, Trim28, Tspan3, Tst, Txndc15, Umod, Uqcrh,
Urod, Uso1, Vdac2, Vdac3, Wbp2, Wdr13, Wfdc2, Xylb, Ywhag, Zfand6, Zfp541
